Organism: Homo sapiens
Source: Enrichr library Sciplex Drug Perturbation Signatures 2025
Set type: genes differentially expressed after treatment with a drug or compound
Resource: https://jaspar.elixir.no/

Up-regulated or higher (500):
IQGAP1, KRT81, SUMF1, FLNA, TBC1D8, GRAMD1A, NARS2, NTRK3, CPM, IGF2R, RPL4, ENO1, PARN, CDK5RAP2, KNTC1, DHX29, HMGB1, ANXA1, WSB1, CENPE, TLN1, ITPK1, PHACTR2, GPAT3, KPNB1,
TTC14, NDUFAB1, ANKRD26, HSP90AB1, TUBGCP5, SQLE, WDR72, UQCRC1, NAA50, CRIM1, ANKRD52, DBF4, CCDC88A, GTF2I, ZNF106, ANLN, VTI1A, GLIS3, WWOX, SLC23A1, BAZ1A, AKR1C2, FOXA2, TPM3, GPC6,
FARP2, HUWE1, SEPHS2, PFN1, U2SURP, SERPINE1, CPAP, RPS2, PIGN, CAPN7, CCT5, XPNPEP3, ECPAS, PRR11, PPP3CA, TFCP2L1, PSMA7, SERBP1, TPX2, COX6B1, PTGR1, PIR, KIF14, AAAS, PACS1,
DUSP16, H4C3, MUSK, TUBD1, ERRFI1, TOP2A, TEAD1, MACROD2, PTCD3, PUM3, RPL13A, RBBP6, MYH14, FLNB, RDX, MGME1, FANCM, MED13, SET, NRG2, ARID2, EIF5B, TMEM131, MAP2K2, SLC19A1,
POLK, PANK2, BRWD1, ALCAM, SETD5, ABI1, GSTP1, ATP6V0A1, PTPRG, RPL27, DNPEP, SNRNP200, KAT6A, FZR1, LATS1, ARHGAP11B, RPS16, HSP90AA1, PIBF1, DCAF7, USP22, RANBP1, RPL11, POLDIP2, FAT1,
KRT19, RNF19A, DNMT1, NCAPD2, ACLY, RAB10, CXADR, KRT7, CYBA, AURKB, RBMX, RPL6, TUT4, DLG5, RPL8, SMARCA5, ARSD, GCNT2, SLC7A7, SMC3, CCNF, MRPS27, ALDH3B1, ITFG1, FRMD3,
NUP153, LGSN, AKAP13, MACROH2A1, VPS45, PABPC1, PSMB7, ANXA2, CTSD, TGFB2, CYP20A1, SDK2, DCAKD, CEP128, TCP11L1, KTN1, NFATC3, ENAH, CARS1, VDAC2, AKAP10, GRIN2B, SLC22A3, ANXA8L1, SFT2D2,
CKAP2L, DSPP, NOVA1, ANKRD11, PCNX1, CCNI, BRCA1, MNAT1, SYNE2, EPB41L4A, RSPRY1, DOCK4, RPL39, NDUFB9, CDC27, HSPA4, RPL10A, HSPA1A, ATP5F1B, ACTR1A, CHD6, ATP1B3, MTDH, PAPPA, STIP1,
IL6ST, NBEAL1, USP32, INTS9, RPL34, S100A10, ZC3H12C, LOC112694756, KRT18, SNRNP70, NUP210, SPPL3, POLR1A, RPLP1, EPS15, MSI2, SREK1IP1, TXNRD1, FGG, PCYOX1, RPL19, PROC, SLC1A5, USP1, RPS6,
KATNBL1, SH2D4A, ADAM10, COX8A, RABL6, HSP90B1, SLC3A2, CLTC, BRI3BP, KIF11, NUMB, CHPT1, SLC71A2, VIM, TM4SF4, NACA, HSPA8, PPM1G, XPO1, SNX6, VEZT, STK38, TTC19, ULK1, MTPN,
SUPT16H, NUDC, ACTG1, CEP83, LDHB, PLPP2, ABCC5, KIF4A, KIF20B, INTS6, SLC30A9, MGST1, WDFY1, PCM1, ANKRD28, TMEM230, SRGAP2, LBR, IARS1, ADGRL1, SFSWAP, EXOC5, ABHD2, PFKFB3, SACS,
SRP14, ENOSF1, FGD4, PCDH9, WWC1, RPS21, MCM8, CAP1, PDE4D, AK4, COX6A1, B4GALT1, PRRC2C, GOPC, DNAJC22, PLEC, TTLL10, ASRGL1, RHOF, LPAR1, CENPF, DBF4B, CNOT10, CLU, NIPBL,
FKBP5, USP34, SIK3, SBNO1, STX8, PLPP1, USP9X, RAB33B, POLR2E, CHORDC1, DHDDS, LIMCH1, ABCC6, NOP58, NANS, TGFBR2, GAPDH, HSPD1, RHOT1, KIF18B, SFTPA2, KLF5, PTGES3, WBP4, MKI67,
SDF4, SMARCC1, VPS13A, H3-3B, PIGB, SCYL2, HGD, EIF3A, CANX, AAK1, CIP2A, RRBP1, LMO7, SLC45A4, IGF2BP1, IL6R, JAK1, PDE10A, MAML2, BASP1, RALY, CDC42SE2, LHFPL2, HECTD1, SLC11A2,
EIF4E, WDR45, PACSIN2, PLEKHA7, AFTPH, UBE2G1, APOO, SPTBN1, TNS4, WDR45B, VCP, ACTN4, HACD1, RFX7, AFG2A, SLC25A15, MYT1, KIAA1549, CNNM2, ECT2, SRSF3, MYO9A, TEP1, SEC62, HNRNPA2B1,
AVL9, PARD6B, HSPH1, ASXL1, XBP1, RPL18, CSNK2A2, EPRS1, IGFBP4, VPS28, HNF1A, WRN, TFDP2, NR3C1, PDK4, UEVLD, ZNF146, NSMCE1, COPA, RPAP2, EMP2, NRCAM, SLC35D2, KDELR1, SLF2,
ARID4B, FIGN, MBNL1, SCAPER, TM4SF20, TRAK1, MZT2B, PROSER3, FBXL5, HMMR, PDE7A, TRIM28, ALDH7A1, PTPRJ, ZBTB38, ELOVL5, KIF2C, FAF1, UBE2D3, CMIP, VCL, PPP2R5C, STT3B, YME1L1, ARRB1,
CCAR1, ST6GAL2, CAPNS1, SRRM1, PSPC1, DIAPH1, MEGF9, PRICKLE2, TBC1D14, THRAP3, LDAH, TNPO3, RBM47, SH3RF2, TOGARAM1, NEDD4L, COL18A1, BCAP31, MTUS1, UBXN4, SMARCC2, CHKA, CCT3, GTSE1, ABHD12,
MDN1, PPP1CA, CAVIN1, ILF3, NACC2, PDE3A, KDM4C, METAP2, HP1BP3, RPS19, SMC4, IDH1, CISD1, ASPM, RPRD2, EDF1, ACYP2, NOP56, RPL37A, SLTM, SLC7A5, PPP1R9A, KRT8, MRTFA, SCARB1,
HNRNPU, GLRX5, YARS1, BRD4, LMNB1, PRKDC, RPL12, GNPDA1, OS9, LNX1, TUBB, RNF121, KNL1, MPRIP, SPTAN1, SNX13, BCL2L1, CALR, ICE2, NRF1, PLOD1, QTMAN, RPSA, RANBP17, ARPC4-TTLL3

Down-regulated or lower (500):
EYA4, STRN3, EXOC6B, TMSB10, TMBIM6, ZFHX3, CUX1, EFTUD2, NR4A2, BSG, DENND4C, EXOC4, ABCC3, DOP1B, ARHGEF3, CACNA2D1, ZBTB35, ITCH, DEGS1, PTPN12, TNRC6B, ETF1, LAPTM4B, KMT5B, KYNU,
ST8SIA4, UTP20, TJP1, NPAS2, USP6NL, N4BP2L2, FAM107B, PDE1C, GRAMD1B, SPACA6, CUEDC1, IGF1R, BTBD9, EPHX1, TMEM87A, TMOD3, CDK17, MICU1, SEPTIN6, BCL2L13, EPB41, FADS2, ARHGAP26, VPS13C, SLC20A1,
EEF1D, PSMD7, ANTXR1, TMTC2, SEPTIN9, FCGBP, YWHAE, MGLL, LCOR, MAML3, VMP1, NHS, MCU, TGFB1, DSTN, ATRX, ELF3, PHYKPL, CDR2, PARD3, RAB3B, DNMT3A, DDX17, TBL1X, DIS3L2,
GFPT1, VPS41, CAB39, AUTS2, SPRED2, MYO10, RABGAP1, TERF2, BCAR3, SSH2, WDPCP, FBXO34, MEIS3, GAREM1, TCF7L2, ASPH, ZNF638, VPS53, ARFGEF1, VPS35L, THSD7A, DENND4A, FAM177A1, CFH, HM13,
GBE1, MUC5B, HDAC8, ETV6, BCAS3, LRP8, TANC2, CCSER2, BCL9L, PPP6R2, ITGB1, MORC4, SIPA1L3, LITAF, BMPR1B, LARGE1, APP, RPS11, NCOR1, RAB3GAP2, DNAAF9, CLASP2, FOSL1, TACC1, ABI2,
FRK, PIGU, RICTOR, CHST11, CNTNAP3, ACOD1, EGLN1, P3H2, SLC2A3, UNK, ITGA3, HIF1A, SSH1, SERINC5, TMCC1, ZNF644, TAPBP, EZR, PITPNA, SH3RF1, ATXN3, LPP, MTCL1, GPATCH8, CACNA1D,
CSGALNACT1, SHLD1, SHLD2, DUSP4, TANK, CYP24A1, CP, CNNM1, CPEB2, NCEH1, ETFA, SHANK2, TBC1D4, AGAP1, DHX57, MYO18A, TNFAIP8, ITGB4, ZSWIM6, CYSTM1, PLOD2, GNA12, AKR1B10, S100A6, MAP3K2,
TMEM117, RPS6KA3, AKR1C1, ANKS1A, CLIC4, MAP4K5, RHPN2, KLHL5, USP36, CCDC57, GLG1, PDE8A, RBM6, CLNS1A, MTMR12, YWHAZ, SLC22A23, UBL4A, HMBOX1, SETBP1, DCBLD2, SPATS2, PIAS1, HSPA9, RTCB,
LRRK1, TNFRSF10B, MAP3K5, TUSC3, SVIL, ABCC2, CCDC6, ARHGEF28, FBXL17, PTPRM, CYB5B, MAP2K4, XPR1, NCKAP1, SH3PXD2A, RAD51B, IGSF1, FOXK1, CEMIP2, UBASH3B, SOAT1, JMJD1C, SIPA1L1, ATP1B1, ARID1A,
ATP2B1, TAOK1, TTC1, IMMT, RIOK3, PDE4B, PDE7B, PAFAH1B1, TM4SF1, IPO7, RAP1B, MBTPS1, EML4, NFAT5, SLC6A6, UGGT1, SMYD3, PLA2G4A, WASF2, CPLX2, WDR44, TNPO1, CEACAM6, ITGB5, ARIH1,
SBF2, EDARADD, SLC7A11, DARS1, NPLOC4, ANO6, FXYD5, SLC20A2, EHBP1, TNFSF15, KIAA0319, SNAP25, KLF3, MPG, CAPN2, ANK3, GPD2, MAP1B, PLCB1, PLEKHH2, TKT, ERC2, SNTB2, TENT2, DKK1,
PRPF8, TRIM33, ERC1, TRPM7, GSE1, POLA1, MAP4, CNTN1, SCN8A, MAGI3, SOS1, PRKCSH, NCOA3, NHSL1, EIF4EBP1, NFE2L2, NRIP1, NCOA2, NOSTRIN, SQSTM1, PERP, SYNJ2, XIAP, DGKH, OSGIN2,
ZFP36L1, ACSL3, RALGAPA1, FBXW11, CELF1, ARPP19, PTGES2, TULP3, TBL1XR1, CLIP4, STIM1, JUP, RORA, NTN4, ARHGAP12, MYO1D, SH3KBP1, MIGA1, PTPN4, CRYBG3, TSPAN14, SYTL2, UBE3C, FTH1, RNGTT,
SOCS5, SMURF2, RAB1A, SFXN5, DHX32, ALDH3A1, GABRB3, YWHAQ, KANK1, ITSN2, IER3, PLD5, MIER1, DYRK1A, OSMR, GPCPD1, MAP4K4, KIF3C, CCDC91, SERINC3, USP53, LRP10, MMAB, P4HB, ACBD3,
NSD2, IGF2BP3, CDC42BPA, PRKCA, FNDC3B, TECPR2, LPGAT1, HAUS6, HEATR5A, PDIA3, CNOT4, TRAP1, ZMYM2, ANKRD17, KIF13B, SPECC1, CSTPP1, EPB41L1, FMNL2, PTPN3, EEIG1, TRRAP, SMAD6, TTC28, TFPI,
DGKG, MLPH, LDLRAD4, SUPT6H, PBRM1, UNC13A, FOXP1, LMBR1, SMURF1, PALLD, CLIP2, COP1, BICD1, AGFG1, ZNF367, CA12, ZNF787, UBE2D2, GCLC, FBXW7, PUS7, RERE, CERS6, TCF12, PAPSS2,
HDAC4, INO80, ARHGAP35, ERCC1, HDGF, FBXL20, FOCAD, CAND1, TPD52, SF3B2, CDK8, PMEPA1, SLPI, ASH1L, KIF13A, CLINT1, DYM, PDLIM5, FILIP1, INPP4B, GSR, NQO1, HNRNPUL1, PDCD6IP, SLC12A2,
CAMK1D, ARHGAP18, GPRC5A, PKM, HNRNPC, HRNR, STK39, TP63, EBF1, AHI1, THSD4, ABCC4, MYCBP2, LRIF1, GDF15, KIFC3, SON, ABTB3, FN1, MEF2A, RAI14, PDPR, MDM2, PPP4R3A, LRMDA,
MAP3K14, ZNF609, IRS2, DYNC1LI2, ANXA4, DST, DNM1, MPP3, RSPO3, PARVA, SOX4, ATRN, CNTNAP3B, HIP1, TET3, TXN2, GALNT15, NRG1, SEZ6L2, DENND5B, MYO19, RILPL1, RPL35, NEMF, MED13L,
WAC, AKT3, CUL5, FTL, CENPB, CUL1, CYP4F11, LONRF2, SLC25A37, MON2, AOPEP, LAMB1, NT5C2, EIF2AK2, ASAP1, EXOC6, COASY, ELMO1, SYT1, BPTF, NECTIN2, RIN2, SHTN1, FRMD5, UQCC1

Gene set: A549 ALVESPIMYCIN 10NM 24H
